Talen-Based Mir-141 Mir-200C Sk-Br-3 GSE51217 1
Homo sapiens, Enrichr library RNAseq Automatic GEO Signatures Human

Study: GSE51217
Set type: genes differentially expressed between conditions of a GEO RNA-seq study

Up-regulated or higher (250):
TAP1, CYP4Z1, RP11-345J4.3, GGT7, FAAP20, RP11-1223D19.5, INSR, IFI35, TECR, CCDC92, PPP1R15A, CYP4Z2P, SRPX2, ZNF747, AC003006.7, CD44, ARHGEF28, PHLDA1, LY75-CD302, ACAP3, MMP13, CTD-2192J16.17, CTD-2545G14.7, PPT2, CGA,
RP11-949J7.8, KRT9, KRT15, KRTCAP3, ARSI, KRT80, PLXDC2, PRSS23, B3GALT1, KRT87P, SERPINE1, WDTC1, ARHGAP29, TPRG1L, MVP, DHX58, SMAD3, SMPD1, RND2, SMOC1, RP1-317E23.6, FBLN1, SHFL, EVA1B, RP11-474G23.1,
EFNB2, DKK1, PLBD1, TGFB2, CDH5, MEGF6, CYP4F8, IGFL1, PABPC4L, RP11-507K12.1, PGM2L1, CALD1, RNF43, CX3CR1, SERHL2, PIK3CD, IFITM3, SYT17, RASL11A, SYK, FAM111A, MNMIP1, CEACAMP10, ZNF83, TFPI2,
DPYD, PFN2, LGALS9, BDKRB1, CLSTN1, GCC2, C1orf105, NT5E, HR, INTS4P1, SIK2, PRKCZ, NPEPL1, PDK4, HLA-DOB, OGFR, GABARAPL1, RP11-613M10.8, SCMH1, LAMC2, LMO7, FOXI1, S100A7A, IVL, KRT16,
CNIH2, NFKBIZ, CORO7-PAM16, HDAC7, IFITM2, CD68, LRRC37A16P, RPL12P8, ANXA3, UGT1A6, PITPNC1, VAMP1, TNFSF15, DCLK2, LRRC8C, RP11-1223D19.2, IRS1, MLF2, ISG15, SPEF1, GPRC5A, ZSWIM4, FTL, LIPK, CYP24A1,
LXN, MARCKSL1, PCSK5, ALDH1A3, STEAP4, JUN, TACSTD2, MT-ND3, FLNA, PMEPA1, AC015688.3, NPM1P27, PRKD2, MNS1, BACE2, LBH, NNMT, UACA, GM2A, SLC66A1, RB1CC1, ACOT7, PARP12, TMEM229B, LRRC41,
CFAP44, EPB42, ITGB6, WNT5A, PLAUR, EIF4EBP3, JAK1, KRTAP3-1, CCDC18, AP000769.1, GTF3C6, RP11-463D19.2, TANC2, FUCA1, MIB2, PHGDH, SAMD12, SP140L, HMGCS2, NMB, RP11-468E2.4, ARHGDIB, KLHL17, CLCNKA, TMPRSS2,
ESAM, PLTP, SPACA6, CAVIN1, DDX60L, IFIT5, CH17-258A22.4, STRCP1, PLK3, C1R, S100A9, JAG1, STK36, CLU, SNTB1, H2AC18, PADI2, RP3-461F17.3, STAP2, ZSWIM5, LAMB3, SSBP3, CPA4, IGFBP5, AKAP9,
ZNF577, HOXC13, KRT17, MYO1B, CXCL16, ADGRF1, ZNF358, NDUFC2-KCTD14, ACTA1, NBPF6, CALCOCO1, COL4A3, CAMK2D, FRAS1, TAPBP, MT2A, FAM89B, KRT36, DCTD, CENPE, PINK1, SH3BGRL, EPHA2, ABCA4, IQGAP2,
POTEG, TTC21A, TUBB8B, BIRC3, MAST4, SYTL2, FOXO6, GLIS3, CEMP1, CDC42EP3, SAMD9, SAT1, RPP25, CEP290, CEBPD, UBALD2, DDAH1, GPATCH3, RP11-157G21.2, HNRNPCP6, EME2, OSBP2, OAS3, DIO2, ACTA2

Down-regulated or lower (250):
ABCA13, ABCB10, ABHD10, ABHD14A-ACY1, ABR, AC009487.6, AC018738.2, AC027682.1, AC254944.1, ACE, ACOT1, ACSF3, ACTL8, ADA, ADAMTS7P3, ADAMTSL5, ADGRA3, ADSS2, AGPAT5, AKR7A3, AKR7L, ALDH1A1, AMBP, AMD1, AOC1,
AP002884.2, AP4S1, ARHGAP5, ARMC10P1, ARV1, ATP11A, ATP1A3, BASP1, BGN, BMP8B, BOC, BPNT2, C17orf58, C2orf72, CA8, CACNA2D2, CARMIL3, CCDC117, CCDC126, CCL15, CD40, CD46, CDCA7, CDCA7L, CDHR4,
CEBPA, CH17-431G21.1, CHAC2, CHM, CHN1, CKB, CLSTN3, COASY, CPNE8, CRYL1, CTD-2192J16.24, CTD-3074O7.11, CTSC, CYRIB, CYS1, DIRAS1, DOCK2, DPY19L2P2, DTD2, EEF1A2, EGFL7, EHD3, ELFN2, ELL2P1, EMID1,
EML1, EPDR1, ETS1, FABP5P7, FAM25BP, FAM78A, FGFR2, FGFR3, FREM2, G2E3, GABRG2, GABRQ, GAL, GASK1B, GATA5, GGH, GJB2, GLDC, GLIPR1L2, GOLGA6L22, GP2, GPR75-ASB3, GSDME, GYG2, HBA2,
HEATR5A, HECTD1, HMGCR, HOMER2, HSPA8P18, HYAL1, IDH3A, IDI1, IGFBP2, IL16, INSIG1, ITGA9, ITM2C, KBTBD11-OT1, KCNH2, KIF12, KLHDC7A, KLHL29, KRT24, L3MBTL4, LBR, LFNG, LMO1, LY6D, LYSET,
MAPK8IP2, MCC, ME1, MED9, MGAT3, MIPEP, MOCS2, MRAS, MRPL35, MRPL50, MTMR6, MTSS1, MUC5B, MYLK3, NALF2, NDFIP2, NDRG2, NLGN4X, NOS3, NSMAF, NUBPL, NXPE3, ODC1, OPLAH, ORM1,
ORM2, OXCT1, PAIP1, PARVB, PDK3, PDLIM2, PGBD1, PIANP, PKP1, PLEKHF2, PNCK, PNPT1, PODXL, PRKAR2B, PRKG1, PRKX, PROCR, PSAPL1, PSD3, PWWP3B, RADX, RAET1E, RASSF10, RCBTB1, RDH11,
REEP6, RILPL2, RIPOR3, RNF128, RP11-10O17.1, RP11-146E13.5, RP11-176H8.1, RP11-432B6.3, RP11-512M8.5, RP11-540D14.8, RP11-566K11.2, RP4-740C4.5, RPS28P7, RUMY1, SARDH, SATB1, SCD, SCFD1, SCML1, SDE2, SDHD, SEC23A, SESN3, SFXN3, SGPP1,
SIRPA, SLC1A3, SLC25A30, SLC2A10, SLC35F2, SLC6A3, SLC9A2, SLC9A6, SMIM14, SNCB, SNCG, SNX14, SPART, STC1, STPG4, STRN3, STX2, SUCLA2, SYNPO, TBATA, TBC1D31, TECTA, TEX19, TFB1M, TFB2M,
THBD, TMED7, TMEM38B, TMTC1, TNFRSF10B, TNFRSF18, TOR4A, TPH2, TRGC1, TRIL, TRIM61, TRIP13, TTC13, TUBB6, UBL3, UNC5A, WHAMMP2, WHAMMP3, WNT10B, WNT4, XAGE1A, XAGE1B, XXBAC-BPG246D15.9, YTHDC2, ZNF80
